# AZD2858_NCI-H2347

Organism: Homo sapiens
Source: Harmonizome dataset Tahoe Therapeutics Tahoe 100M Perturbation Atlas
Set type: drug perturbation
Association: gene-drug perturbation associations by differential expression of gene following drug perturbation
Measurement: gene expression by RNA-seq

AZD2858 perturbation in NCI-H2347 cell line (Tahoe Therapeutics)

Increased expression (100):
HSP90AB1 HSP90AA1 PLEC SAMD4A ZSWIM6 DCBLD2 EXT1 ITGA2 NAV2 MYH9 EEF2 APLP2 LDHA RPL3 MSN DSPP SMAD3 HIVEP2 ABTB2 OCLN AKAP13 PGBD5 EFNA5 PPARD MCL1
PALLD GLS2 ARHGAP20 HNRNPC EIF4G2 DTNA ELL2 SGMS2 EEF1A1 ATXN1 INTS6 HSPA8 MYO5B ARRDC3 GBE1 ALCAM TJP1 MAP1B FLNA NR3C1 SVIL FHIT VGLL3 HNRNPA1 PPP1R15A
PDLIM5 TPM3 EEF1G DDX60L PCBP2 TRIO BRD2 KIAA1217 ASAP1 EGFR NEDD4L POTEF VMP1 MAL2 MACC1 RHOA SEPTIN9 VCL PTK2 DST ANKRD17 HNRNPA2B1 HUWE1 PRKCA TEAD1
TMBIM6 TIMP2 MGAT5 MBNL1 ERRFI1 NTN4 ARIH1 ABL2 SH3RF1 SMYD3 SH3RF2 MAST4 DIAPH1 SPSB1 HERC4 MX1 DAPP1 SFPQ WNK1 ST14 RAD51B FNIP1 COL8A1 NUFIP2 ENO1

Decreased expression (100):
PTMA ACTG1 FTL ERO1A HSP90B1 TPT1 NPEPPS TMSB10 WSB1 LAMB3 GAPDH CD2AP KDM3A NDRG1 TMSB4X BASP1 MARCHF6 ARID4B TSC22D2 KDM5B RBM25 GNAS S100A6 SOX4 OGA
CSTB HLA-B HIF1A NAMPT RAB1A RPL35A TOP1 GOLGA4 SLC38A1 PGK1 ATP1B1 RPL34 EIF1 TPM4 LMAN1 TMEM263 RBM39 TM4SF1 EPCAM BZW1 CAVIN1 S100A10 PJA2 CNOT2 ACBD3
LMO7 FAM162A FN1 TAX1BP1 ANXA2 TPR NDFIP1 KPNB1 P4HA1 KHDRBS1 RAD21 RPS29 CANX H3-3B FBXO32 KMT2E RNF145 F3 BHLHE40 YWHAZ ARL6IP1 AP3B1 HLA-E TMEM123 HSPA5
HLA-A SLC25A36 RRBP1 FUT8 ELF3 RAB6A SCD GFPT1 MAP4K5 USP3 MYO6 IFI16 RBPJ RIOK3 RLF UBE2D3 KMT2C MYL12A COPB2 YY1 NUCKS1 IFITM1 TFG SQSTM1 ISG15
